BRD-K41895714_AS-605240_HEPG2_24_h_0.04_um
Homo sapiens, Harmonizome dataset LINCS L1000 CMAP Signatures of Differentially Expressed Genes for Small Molecules

Set type: small molecule perturbation
Association: gene-small molecule associations by differential expression of gene following small molecule perturbation
Measurement: gene expression by L1000 assay

Increased expression (35):
- 1060P11.3
- ACAA1 (acetyl-CoA acyltransferase 1)
- ACSL1 (acyl-CoA synthetase long chain family member 1)
- ADO (2-aminoethanethiol dioxygenase)
- ATP8A1 (ATPase phospholipid transporting 8A1)
- BEX1 (brain expressed X-linked 1)
- CCL5 (C-C motif chemokine ligand 5)
- CCNG2 (cyclin G2)
- CDH1 (cadherin 1)
- CES1 (carboxylesterase 1)
- COL9A2 (collagen type IX alpha 2 chain)
- GPNMB (glycoprotein nmb)
- HMGCS2 (3-hydroxy-3-methylglutaryl-CoA synthase 2)
- HMOX1 (heme oxygenase 1)
- HOXA10 (homeobox A10)
- KCNJ16 (potassium inwardly rectifying channel subfamily J member 16)
- LITAF (lipopolysaccharide induced TNF factor)
- LYST (lysosomal trafficking regulator)
- MTSS1 (MTSS I-BAR domain containing 1)
- PCP4 (Purkinje cell protein 4)
- PDCD4 (programmed cell death 4)
- PDZK1 (PDZ domain containing 1)
- PIK3R1 (phosphoinositide-3-kinase regulatory subunit 1)
- PROM1 (prominin 1)
- SEMA5A (semaphorin 5A)
- SH3BGRL (SH3 domain binding glutamate rich protein like)
- SLC1A1 (solute carrier family 1 member 1)
- SNX10 (sorting nexin 10)
- SPINK1 (serine peptidase inhibitor Kazal type 1)
- STK10 (serine/threonine kinase 10)
- SUV39H1 (SUV39H1 histone lysine methyltransferase)
- TARP (TCR gamma alternate reading frame protein)
- TMT1A (thiol methyltransferase 1A)
- TSPAN8 (tetraspanin 8)
- VAT1 (vesicle amine transport 1)

Decreased expression (71):
- S100A8 (S100 calcium binding protein A8)
- TSPAN4 (tetraspanin 4)
- KCTD12 (potassium channel tetramerization domain containing 12)
- SERPINE1 (serpin family E member 1)
- CXCL11 (C-X-C motif chemokine ligand 11)
- SPRY1 (sprouty RTK signaling antagonist 1)
- LRIG1 (leucine rich repeats and immunoglobulin like domains 1)
- TGFBR2 (transforming growth factor beta receptor 2)
- SOX4 (SRY-box transcription factor 4)
- F13A1 (coagulation factor XIII A chain)
- GPRC5A (G protein-coupled receptor class C group 5 member A)
- POLR1D (RNA polymerase I and III subunit D)
- HSD17B11 (hydroxysteroid 17-beta dehydrogenase 11)
- RNASE1 (ribonuclease A family member 1, pancreatic)
- PLBD1 (phospholipase B domain containing 1)
- CEMIP2 (cell migration inducing hyaluronidase 2)
- RHCG (Rh family C glycoprotein)
- YBX3 (Y-box binding protein 3)
- CCN2 (cellular communication network factor 2)
- TIMP1 (TIMP metallopeptidase inhibitor 1)
- PHLDA2 (pleckstrin homology like domain family A member 2)
- THBS1 (thrombospondin 1)
- FAT1 (FAT atypical cadherin 1)
- IER3 (immediate early response 3)
- RRS1 (regulator of ribosome synthesis 1)
- LDLR (low density lipoprotein receptor)
- CCND1 (cyclin D1)
- DUSP6 (dual specificity phosphatase 6)
- OLFML2B (olfactomedin like 2B)
- GLRX (glutaredoxin)
- TNFRSF12A (TNF receptor superfamily member 12A)
- CCN1 (cellular communication network factor 1)
- LAP3 (leucine aminopeptidase 3)
- FCER1A (Fc epsilon receptor Ia)
- S100A9 (S100 calcium binding protein A9)
- RPIA (ribose 5-phosphate isomerase A)
- MYO6 (myosin VI)
- TIMP3 (TIMP metallopeptidase inhibitor 3)
- LPAR6 (lysophosphatidic acid receptor 6)
- XIST (X inactive specific transcript)
- TM4SF1 (transmembrane 4 L six family member 1)
- EPHA2 (EPH receptor A2)
- INPP1 (inositol polyphosphate-1-phosphatase)
- DARS1 (aspartyl-tRNA synthetase 1)
- PLAT (plasminogen activator, tissue type)
- IGKV4-1 (immunoglobulin kappa variable 4-1)
- CEMIP (cell migration inducing hyaluronidase 1)
- EREG (epiregulin)
- MMP9 (matrix metallopeptidase 9)
- TGFBI (transforming growth factor beta induced)
- SPARC (secreted protein acidic and cysteine rich)
- PHLDA1 (pleckstrin homology like domain family A member 1)
- DKK1 (dickkopf Wnt signaling pathway inhibitor 1)
- FHL2 (four and a half LIM domains 2)
- ANXA1 (annexin A1)
- ICAM1 (intercellular adhesion molecule 1)
- STOM (stomatin)
- S100A12 (S100 calcium binding protein A12)
- ANXA3 (annexin A3)
- SERPINB1 (serpin family B member 1)
- ENO2 (enolase 2)
- ASPH (aspartate beta-hydroxylase)
- LXN (latexin)
- USP6NL (USP6 N-terminal like)
- MCUB (mitochondrial calcium uniporter dominant negative subunit beta)
- NT5E (5'-nucleotidase ecto)
- SELENOP (selenoprotein P)
- DDX21 (DExD-box helicase 21)
- AREG (amphiregulin)
- PNO1 (partner of NOB1 homolog)
- EMP1 (epithelial membrane protein 1)
